Next-Generation White Matter Lesions GSE138614 1
Homo sapiens, Enrichr library RNAseq Automatic GEO Signatures Human

Study: GSE138614
Set type: genes differentially expressed between conditions of a GEO RNA-seq study

Up-regulated or higher (250):
ABHD6, ACSBG1, ADAMTS14, ADSS1, AGPAT4, ALDOC, AOPEP, AOX1, APBB2, BEST1, BMS1P11, BNIP3, BORCS5, BTBD3, C12orf56, C1orf198, CA14, CAPN3, CAPN9, CASTOR3P, CBR1, CCDC77, CDC14B, CES4A, CFTR,
CHD1L, CHKA, CIR1P2, CIRBP, CLIP4, CLMN, CNDP1, CNP, COA4, COX5BP6, CPB1, CPB2, CPEB1, CREBZF, CTD-2010I16.1, CYP2A7, DGKD, DHCR7, DIP2B, DIPK1C, DMBT1, DNAJC6, DNER, DNHD1, DPYD,
DUSP16, EEPD1, EGLN3, ENO1, ENOPH1, ENOSF1, ERBB3, ERMP1, FADS1, FAM13C, FAM174B, FAM177A1, FAM178B, FAM90A11, FAM90A20, FAN1, FANCC, FARP2, FBXO7, FECH, FEZ1, FGFR2, FN3K, FTCD, GALNT6,
GAPDHP71, GASK1A, GCLC, GCSH, GLDN, GLUL, GPR107, GPR37, GREB1L, GREM1, GXYLT2, H3-3B, HMGA1P7, HMSD, HSD11B1, HSD17B3, HTRA1, ICOSLG, IL9, INPP1, INSIG1, IRAK2, JAKMIP3, JAM3, KAZN,
KBTBD11, KCNH8, KCTD7, KEL, KLHL32, KRT8P48, LAYN, LDB3, LINC02572, LIPC, LRRC8D, LSS, MAG, MAL, MAN2A2, MAP1LC3B2, MARCKSL1, MCAM, ME1, MEIS1, MKRN3, MMAB, MON2, MPP3, MYCN,
MYH3, NAV1, NDE1, NHLH2, NIPA1, NPC1, OLIG2, PALM2AKAP2, PCCB, PDE8A, PDXDC2P, PFKFB4, PGRMC1, PHF7, PIP4K2A, PIWIL2, PLA2G4C, PLEKHH1, PMS2CL, POLR2A, PPIF, PPM1H, PPP2R3A, PRKCQ, PROX1,
PRPSAP2, PRR18, PSMD10P2, PTK2, PTPDC1, PTPRH, PXK, RAB33A, RAB6C, RAB6C-AS1, RABGEF1, RAPGEF6, RASA3, RASAL1, RASSF2, RBP1, RBP7, RETREG1, RFFL, RHOU, RP11-22N12.2, RP11-267C16.2, RP11-287D1.3, RP11-350G24.2, RP11-506K19.1,
RP11-974F13.1, RRN3P2, RSRP1, RTN4IP1, SAPCD2, SCART1, SCD, SDHA, SEC14L5, SEMA3B, SEMA4D, SEPTIN4, SERAC1, SERINC5, SERPINE3, SGK2, SGMS1, SH3BP5, SH3GL3, SH3TC2, SIK3, SKOR1, SLC12A2, SLC24A4, SLC25A13,
SLC25A48, SLC35D2, SLC5A11, SLC5A9, SLC7A14, SNRNP40, SNX1, SNX29, SNX29P2, SOFU1, SPON1, SREBF1, SRSF2, ST3GAL5, SVEP1, SYNJ2, TAS2R39, TAS2R40, TESK2, TMC7, TMCC3, TMEM128, TMEM165, TMTC4, TNFAIP6,
TNKS, TP53TG5, TRAPPC10, TRIM2, TRPC4AP, TRPV5, TRPV6, TSPAN15, TYMS, ULK2, USP17L1, USP17L4, USP40, USP54, UVSSA, VN1R83P, WDR45B, XPO6, XXBAC-BPG111L9.8, YWHAQ, ZBED3, ZKSCAN1, ZNF146, ZNF460, ZNF536

Down-regulated or lower (250):
IL1R1 IL10RA CFI ITM2A RP11-693N9.2 IGKC TRIM38 CD52 MYO7A TNFSF8 RASSF3 SHROOM3 FBLN5 IGF2 PTAFR IGHJ5 CLEC2B ARHGAP9 SLC15A3 WNT16 HRH1 ARHGAP18 RBM47 ADGRG6 ETS2
ITSN1 CD163L1 FXYD5 NUMB RALBP1 KLHL6 TEC IKZF1 BTN2A3P LRCH1 C1R DCN NFATC2 MSRB3 MS4A14 TRIM14 TM4SF18 POLRMTP1 CASP4 GAL3ST4 AC098614.2 SYNE2 ZNF106 FOLR2 CFD
MSL3 PALLD DIAPH1 CD84 CCRL2 CXCL12 PTMS FOXC1 HGF TRIM34 SLFN11 TGFBR2 DENND1C MS4A7 PRDM1 FAM107A LASP1 TBC1D1 CD40 LYVE1 FCGR2A DTNA RP11-108M9.5 RAPH1 CNTNAP3
ISYNA1 MAN1A1 PCDH18 SIGLEC1 MTATP6P1 CYP2S1 CGNL1 ESR1 CTSS MAFB H4C11 MMP2 RNF145 SYNPO2 SLCO2B1 IFNGR2 NHS PLSCR1 CTSZ ROR2 CCL4 CYYR1 RBMS3 CFH TMTC1
ST3GAL6 RAB13 FGD6 MAP3K8 TIFA CASP7 RND3 KIF3B RPS2P5 KCNJ5-AS1 SLC5A3 FCGR2C MERTK MS4A4A TLR5 PALM3 MRPS6 HIPK3 IGHV3-7 BTN3A3 CP BATF COBLL1 JDP2 GGA2
PHLDB2 ARRB2 FRMD3 FNDC3B RFTN1 JCAD MS4A1 IGHG1 LRRFIP1 COL1A2 RAI2 AC096921.2 JAML SORBS1 WWTR1 TNFSF12 RTP1 DAB2 PLA1A GYPC ADCY7 ZNF618 TMIE HLA-DRB1 SYNE1
RNF144B TPM1 C1QC ASGR2 IQGAP2 GPNMB GIMAP8 TAL1 F13A1 APOL3 GIMAP7 PTPN14 KCNA3 HEBP2 CD37 STAT6 RAP2B RP11-157G21.2 MR1 PLBD1 UBXN10 RBMS1 HIPK1 DOK3 ZC3HAV1
GPR65 FCGBP CD3E PGR CASP1 AKAP13 IER3 CSF2RB TPM2 VSIG4 TRIM25 ZEB1 MRC1 TRIB1 DZIP1L BLTP3A GRAP2 EMCN ABCB1 GIMAP4 MS4A6A BMF RUNX1 EBI3 RP11-515C16.1
TENT5C EPB41 ITGA4 PARVG LPAR2 CARD16 MSR1 LTBP2 C7 LPAR5 FLI1 PIK3R5 DACT1 SMAD3 TSHZ2 NFE2L1 FAM13A CCR2 RAB39A BTN2A2 TBX18 TYROBP S100A11 CLEC3B ALPL
CD34 TENT5A ERV3-1 NRP1 ITPRIPL2 HNRNPA1P76 LMO2 POU2F2 KCTD12 SCARA3 RPS6KA3 A2M ERAP2 OAS2 FCGR2B PTPRG HNRNPA1P71 DENND2D B4GALT1 CD163 GVINP1 CASS4 LCP2 IL16 FGD3
